# GSE135514 2 V 7 DASATINIB HUMAN

Organism: Homo sapiens
Source: Enrichr library RummaGEO DrugPerturbations 2025
Set type: genes differentially expressed after treatment with a drug or compound
Resource: https://rummageo.com/

Up-regulated or higher (500):
STX5, FAM91A1, AP3B1, STC2, KDELR2, SND1, MCEE, LYSMD3, ANKRD7, NIBAN1, CD163L1, SEC16A, ZNF460, ACSL1, GATAD1, CYP51A1, ZNF805, PCNX4, ZFAND3, LDLRAD1, NEK11, WHAMM, GFUS, GGCX, ODF2,
ERLEC1, C1QL2, SYVN1, FLVCR1, VAMP4, KCTD5, TMEM39A, SLC2A10, NADK2, ALDH18A1, CALU, GPR180, SH3GLB1, NFX1, GFY, PDHX, ARIH1, SLC39A9, ATF6, RNMT, ZBTB18, DIS3, CBFA2T2, MORF4L1, MINAR1,
MMUT, RAB30, PDXDC1, WDR36, DENND11, CNGB1, PREPL, ZNF674, ARFGEF3, DCAF10, GBP6, SLC25A46, ADGRG3, GARS1, RNASE4, SEPTIN2, PIBF1, CFAP210, DHDDS, UBR1, LTN1, NBR1, KDELR1, CA5B, PCSK9,
LCA5L, SLC35E1, TPST1, RADIL, RAB33B, CCDC200, TULP3, PCYT1A, SEC23IP, EPRS1, RAB5A, JMY, ARFGAP3, EIF2AK4, NUCB2, ORAI2, ALDH1L2, CDON, ADAM17, NSUN4, CACUL1, IDH1, DNAJC10, DNAJC25, DUSP11,
TMEM63C, RRM2B, GOSR2, ZNF550, AKR1B10, LPIN1, TARS3, GORAB, CYLD, MOCOS, LZTFL1, ZSCAN30, SYNGAP1, IRAK3, ALDH1L1, CYP27B1, LPIN2, POT1, COG5, BTN3A3, LGALSL, ZNF791, MFSD6L, ZNF70, CFAP263,
NAP1L5, MPHOSPH8, RAB22A, AFTPH, FAM8A1, COPG1, OSBP, COPB1, HERPUD1, RRBP1, ZNF697, FOXO3, USP37, PAPSS2, GOLIM4, CREB3L4, ZNF587, TM7SF2, KCTD7, TTC17, TF, SSR1, SLC1A1, ZZEF1, TMEM167A,
MOSPD2, DPYSL2, ZNF652, UAP1, C1D, ERCC1, COPB2, SLC39A7, GOLGA3, YIPF5, CLCN6, CMPK1, SLC8A2, SEC24D, SPTY2D1, TMED2, IFT172, GPR179, PNPLA3, TMEM97, GDI2, ASAP3, RWDD2A, UBE4A, SURF4,
USP36, YIPF6, CPAP, SEC61A1, ZNF275, SUCO, WDR88, FAM177A1, ZBTB11, CCDC9, SLC25A16, INO80, NHLRC3, ARSG, NAMPT, CUL7, KDELR3, PIP4P2, DHCR7, GPX8, CLINT1, SERPINA3, ZFYVE9, SAR1A, FKBP7,
COG6, TM9SF3, PYCR1, PJA2, POLR3D, TMEM263, ERG28, NPC1, SLC1A4, TMEM167B, DNAJC3, ZCCHC7, MAGOHB, NTN3, RAB27A, XPOT, MTHFR, MFSD2A, TBC1D15, TMED7, UFM1, UGDH, WIPI1, SLC30A7, ENTPD7,
RAB6A, VSIG2, CCDC149, SLC39A11, ERFL, PNRC1, LARP1B, GFPT1, MITF, LMAN1, MINDY2, UNC13A, RAB3GAP2, AHNAK2, BPNT2, MIA3, FBXW8, LGI3, TBL2, ENTPD4, TRIM4, HEATR5A, PIKFYVE, SLC16A13, PDP2,
BTN3A1, COG3, PARN, XPNPEP3, SMIM10L2B, ERCC5, SC5D, INSIG1, LPO, PP2D1, MAGED1, CALCOCO2, DCTN4, HYCC2, SEC23A, ZNF347, SPAG9, DPAGT1, DDR2, MTURN, SLC30A5, FBXL16, ZNF454, C11orf24, SERPINA1,
KCNK6, SCD, RPGRIP1L, MUSK, TMED3, SEC13, VIRMA, PPM1K, MLH1, HDLBP, PRRC1, GPM6B, SCGB1D1, MAGEF1, NDEL1, TP53BP1, TMEM214, HMGCR, FOXO4, ARFGEF2, ARF4, CLTC, TBC1D23, ATOSA, PPARA,
MNT, SLC46A1, EVI5, NGLY1, COPA, KAZALD1, SQLE, NBAS, ZHX3, CADPS2, FAM117A, PGM3, SF3B1, ZBTB41, SMIM14, PPIP5K2, NRBF2, GNG2, GOLPH3, ZMYM6, ALG11, AP1G1, SLC17A5, SEPTIN14, MSMO1,
GLG1, PTGES2, CEP57, MON2, FMN1, SH3YL1, ZFAND1, CHMP2B, GSTO2, EEF2K, UBE2J1, YIPF3, ZNF417, SRPRA, GOLGA8B, SEC31A, FDFT1, PDIA5, DNAJB4, GPR107, PLPP5, B3GNT9, SCFD2, UVSSA, DYM,
GMPPA, SCFD1, PDE4DIP, ZNF350, ACBD3, SNX1, TFG, SELENOI, TMF1, MIGA1, DCLK2, SETX, KDM4C, TVP23B, HBP1, KNDC1, ULBP1, TM9SF2, IFT80, TBC1D20, GOLGB1, BET1, NXPE3, DNPEP, MON1B,
WDR5B, CCNI, GPNMB, TTLL11, DPY19L3, ZRSR2, ARFIP2, TGDS, RPS6KC1, TCEAL8, WRN, IBTK, WDR26, EDEM3, EIF2AK3, GPATCH2L, ZNF529, MATCAP2, SEC24A, GOLPH3L, ESCO1, USP15, PSORS1C1, GOLGA2, MARVELD1,
CAPN7, CFAP44, IER3IP1, PPARGC1A, ZNF841, RAB18, ACSS2, CD84, PPM1H, RARS1, PMM2, PIP5K1B, GNL3, SHOX2, CHORDC1, STAM2, SERPINB9, SLC10A7, AK7, GOLT1B, SLC30A9, RORC, CCN3, CELF5, GOSR1,
NLK, SLC41A2, MID2, SLC11A2, HINT3, SIKE1, MAGEH1, NPIPB15, TTC3, CCDC191, COPZ1, OSBPL2, ESYT2, RARS2, NMD3, MAX, ARCN1, THUMPD1, TMEM154, GALNT3, PNPLA7, RLIM, MCFD2, FKBP14, MARCHF8,
RAB2A, TMEM106A, YIPF2, FBXO16, MFN1, SLC35A3, HAND1, ARL5B, TXNDC11, GOPC, MMAB, SEC22B, ICA1, ANO10, FAM114A1, SPTLC2, ZNF12, RANBP2, SRP54, NCK1, GSTT2, CCDC30, PEG10, BTRC, EIF2A,
BAG5, SZT2, DORIP1, SLC37A3, PGM1, SIAH2, DNAJC16, MORF4L2, HMGCS1, ACAP1, AHI1, NCR3LG1, FAM199X, TLCD2, CHAC1, TMEM31, CFAP73, DENND4A, ENTREP1, DAB2, GOLGA1, C4A, IDI1, STT3A, USO1

Down-regulated or lower (344):
TMEM201, UXS1, ALPP, PLEKHO1, DKC1, PIMREG, ANXA2, KRT23, BIRC5, PSG9, TSPAN2, FANCD2, VRK1, AMY1A, RAN, UBA2, TRAF5, HOXA9, CX3CL1, CDK2, PHF19, DSCC1, NCAPD3, RNF44, CGN,
SPDL1, TINAGL1, HNRNPAB, FZD2, CENPV, RFC5, NFE2L3, CCDC86, NPR2, KRTAP3-1, LDB2, DNAJA1, VIL1, NDUFAF5, TTC27, IL22RA2, PCLAF, ENOX1, KPNA2, RRM1, DDIT4L, C9orf40, RNF8, SLC25A19, SNN,
ZNF850, PFAS, SMTN, MTFMT, EDN1, ASF1B, SLC1A3, CACNB3, EXO5, EVA1A, KIFC1, GBP1, HSPB1, HR, CNN3, ZNF143, CBX2, NANOS1, SET, PLEKHG3, SCD5, PAQR5, ARL6IP1, MYC, GADD45A,
DBF4B, AFAP1L1, CCT5, BTG2, GPR153, TIPIN, NUP205, PSMD1, FOXQ1, SRSF2, GJB3, RAP2B, SPINDOC, RRM2, PPY, BCL11A, AKR1B10, DIRAS2, SGK1, EXOSC9, OLFM2, KIF5C, CRISPLD2, MAST2, GINS2,
RNASEH2A, UHRF1, TNPO2, MINDY4, RUVBL1, MYRF, FJX1, ANKRD13B, RRP1B, TPM1, PKN3, ASRGL1, RBBP7, CCNE1, MGLL, PLS3, PITPNM3, SLC27A3, YWHAQ, NKX1-2, FKBP4, CCNB1, PTPMT1, BTN2A1, SEH1L,
CEBPA, UBE2E3, KIAA0930, PRR5L, S100A2, MYBL2, PPP2R1B, POLR1A, IER5L, ARHGAP27, ZNF703, GINS1, POTEF, IRX6, C11orf98, CCND1, PLCB2, CASP6, MRPL9, AIMP2, GPRIN1, KIF22, CNIH2, STMN1, PSMA4,
CERS1, MARS2, IRAK1, DMAP1, LMNB2, NUP188, C2CD4D, ARAP3, LIMD2, SEC14L3, ZNF232, CCHCR1, SP6, POLR1E, NRARP, HSP90AB1, FUS, HOXC11, IP6K2, CCDC9B, PDCD2, HRNR, KIAA0040, RGS12, GRAMD2A,
ACTN1, TUSC3, FUCA2, CTPS1, TUBB4B, CARHSP1, SOX11, YBX3, WNT4, DHX15, LAMA4, UPF1, SLC35F2, TNNC1, SLC5A6, UTP4, TCOF1, DHRS11, ALG6, TYMS, TEAD4, CTNNB1, PBK, ABCB1, SEPHS1,
KRT5, ATXN7L2, H2BC18, SRSF3, TRIP13, CLN6, RAD51C, IRS1, MYEOV, FIRRM, NOP56, NANOGNB, FOXD2, NACC2, ZNF45, KDM1A, SPTSSB, SAAL1, SPRY4, KIF2C, TLNRD1, TRPV6, PDSS1, MRPL35, ADAMTS4,
PODXL2, ADGRE5, HS6ST1, SACK1D, NCAPH, AURKA, CDK1, GEMIN6, THBS1, EXOSC2, ARNT2, TWNK, IFFO2, ESPL1, PSMD11, IQGAP3, NCS1, AFAP1, NUP107, MCM10, SMAD6, SEPTIN8, LYPD6B, PYCARD, KAT2A,
COL4A1, LOC102724428, ACTG1, AUNIP, DOK7, KIF18B, PGBD1, BLMH, JPT1, DDIAS, SBK1, RCC1, SPAG5, IMPA2, AURKB, CXCL16, TACC3, MAPRE1, SFXN5, IL27, SYT6, TUBB, AMMECR1L, OR2A42, AMY1B,
YTHDF2, SUN2, PPIF, NELFCD, ADRB2, CORO1A, CDCA3, MRPS6, FANCI, CDAN1, CDC20, NAP1L4, GRHL3, OLFML3, CCNF, TUBB6, RAD54L, NOC3L, ZWINT, KRT6B, ZNF124, CTSC, AGR2, CDCA2, HSP90AA1,
CHST11, ANKLE1, UBE2C, NXPH3, TOE1, PCNA, SOCS1, APOBEC3B, AIFM2, WDR1, SLC16A1, SLC17A4, FAM53C, SLC25A21, TTLL12, SEC14L4, GNAZ, ENC1, SLC29A1, TROAP, GTSE1, STIP1, XPO5, CSTF2, KLHL29,
HNRNPM, PLEKHA4, DHX9, CTSB, ANAPC7, KNSTRN, GTF3C6, EWSR1, IL27RA, LPAR2, CDC25A, HOMER3, ILF3, ARHGEF39, CCT2, CAV1, ICMT, COTL1, PAQR7

Study: GSE135514
